Organism: Homo sapiens
Source: Enrichr library LINCS L1000 Chem Pert Consensus Sigs
Set type: genes differentially expressed after treatment with a drug or compound
Resource: https://maayanlab.cloud/sigcom-lincs/#/Download

Up-regulated or higher (247):
PALLD, RAB38, SPATS2L, TMEM267, RAB2A, HSPA5, PFDN4, IER3, CCN1, CRISPLD2, RDX, CD55, CYBA, CLDN3, IFI30, TFPI2, PTX3, AMOTL2, NFKB1, ZFP36, STK38L, RAB20, MCL1, CRLF1, AKR1C3,
RPS27L, CP, SQSTM1, HIF1A, FHL2, CTSH, IL6ST, LAMTOR3, LRRC15, AIM2, CXCL8, SELENOP, NUDT4, ATF3, NRAS, WFDC2, ELL2, ACBD3, PLAU, SEL1L3, GOLT1B, MYC, THBS1, NR4A3, JAG1,
CLDN1, CCN2, CSTA, S100A10, BASP1, NMD3, HSPA6, TSC22D3, PTER, CLU, AHR, ANXA5, PELI1, RBBP8, DLC1, CREM, PKIA, MMD, SLPI, SERPINA1, IRS2, AZIN1, IFNGR1, HBB, ISG20,
FMO2, RAB32, VAMP8, RIPK2, RELB, EGR3, TJP2, SPART, GPX3, BTG3, CLEC2B, DDIT4, SLC7A1, PRNP, CADM1, ITGA2B, CTNNAL1, FKBP11, SINHCAF, KLHL21, TNFAIP3, SUMO3, FABP4, SLC19A2, TACSTD2,
FTH1, PHLDA1, PPBP, LMCD1, ITGAV, PDE4D, RRAGD, ASNS, IDO1, GFPT1, RGCC, HERPUD1, HEY1, BMP2, LIF, EMP1, BCL7B, GDF15, GEM, GALNT1, SC5D, CSF2RB, SIAH2, HIKESHI, COMP,
RGS2, TNC, CRISP3, LY96, MAFF, PHLDA2, S100P, TMEM126B, BHLHE40, NR4A1, ENC1, NPC2, NFIL3, SLC39A8, EGR1, SPP1, CYP1A1, RIT1, LAPTM5, HACD1, HLA-DRB1, AGR2, KYNU, RAP2A, AP1S2,
SPRY2, SDC4, TRIB1, ITGB2, SLC7A11, AHNAK2, SMAD7, ARHGEF2, MDFIC, FOLR1, HSPA1A, ADAMTS5, F13A1, DUSP5, S100A2, HPRT1, TNFAIP6, SOD2, NR4A2, HSPB8, NAMPT, CD48, OLFML2B, SNCA, AKR1C1,
ALOX5AP, GREB1, DAZAP2, DNAJB9, NFKBIA, STC2, NPC1, PLOD2, BPIFA1, LXN, HBD, BAG3, RPIA, SFRP4, WTAP, RAB9A, SGK1, AREG, LYPLA1, ACTB, ITGBL1, PPP1R15A, SUSD6, LAPTM4B, C3,
PF4, HBEGF, CYP1B1, FOXC1, CCN3, ZFP36L1, RAP1A, CRYAB, SERPINA3, CEBPB, CCL20, GNA15, POLR2K, CXCL2, AKR1C2, SRF, SAT1, ASPN, ELF3, CD74, MAFB, SLC24A3, HDDC2, XBP1, ANXA3,
CX3CR1, AIF1, ID1, PLXNC1, RCHY1, PER1, LAT2, RSL24D1, PAX8, ENTPD1, TRIP6, NINJ2, PTGES, TM4SF1, ZFAND1, LAMC2, WWTR1, FOSB, TMEM243, CHD7, NEDD9, ABCC4

Down-regulated or lower (238):
MT1F, PA2G4, PHKA1, CES3, PRR11, ZAP70, PRSS3, STK39, TSPAN7, MT1G, ADAT1, FGFR3, GLG1, RNF43, TLN1, ZGPAT, CRABP2, GNAI2, SLC26A3, CEACAM7, TMEM63A, CABIN1, UGT2B17, COL1A1, TMT1A,
PEG3, CRKL, MT1HL1, IGF2BP2, IGFBP5, EFHD2, ATP5F1B, KPNA6, CBY1, SOSTDC1, TOP2A, ACTG2, ECI2, RBFOX2, ITM2C, NCAPH, ACD, MID1IP1, FILIP1L, DDX3Y, VAMP1, PLXNB2, PRAME, HIP1R, FAT1,
IFIT1, PRKACA, BLCAP, PTPRK, MID1, PRPF8, CFD, SI, LGMN, CALML5, REG1A, ACOX2, APOBEC3G, PACSIN2, NAGK, PCK1, CCNA2, PEX11A, TRIM14, RAP1GAP, MX1, SF3A2, ARHGAP29, ATP5F1D, PRR13,
TCF21, GJA1, MAB21L1, COL1A2, AHDC1, CYP3A5, TK1, SMARCB1, REG3A, CLCA1, LGALS4, DGKA, FOXM1, CDC20, ECM1, UBE2L6, IGLL1, CXADR, GSDMB, CLSTN1, HSD11B2, ARNT2, PRKCSH, RAD54B, MUC2,
FASN, FABP6, PIP, PSRC1, FABP1, WFS1, OXTR, XAF1, KIF2C, SPG7, PI4KA, KAZN, HMG20B, PXDN, CAMK2N1, ESPL1, SEMA6A, PRKCB, PAN2, GAL, RBP1, KRT20, DCXR, ATP1B2, CYFIP2,
HEPH, OAS1, GGT1, SLC6A8, MGST2, SMTN, S100A7, MLEC, DEFA5, PTPRF, BEX1, SMARCD2, VPS35, KIF20A, CCNF, OLFM4, DNMT1, EMILIN1, ZMYND8, NPTX2, TCIRG1, KDM5D, IPO13, CDK5RAP3, FSCN1,
LGALS9, MEIS1, PLK1, EXT1, SCGB2A2, ATP8B1, PLEKHA1, NDUFA9, CEACAM1, NARF, CBX5, TUBA4A, RPS6KA1, GSTT1, HPCAL1, CENPT, EIF4G1, MEIS2, PRR5, NUP85, HSD17B2, LONP1, ARHGAP25, CDCA8, ZNF580,
THAP7, SDC3, KIF4A, DGKZ, BLVRA, DLK1, OXLD1, APP, SSBP2, MT1E, CDCA3, NCAM1, DHRS2, F12, RNFT2, GREM1, CIAO3, DKK3, ISL1, LY6E, MINK1, EEF1A2, NOL3, CCDC88A, CKAP4,
SLCO3A1, TRAM2, NEK2, MT1H, ADM, MME, NOSIP, GLOD4, KIAA0930, MT1M, SECTM1, LEFTY1, AEBP1, SNRPD3, BSG, RAB40B, CES2, RGS4, WNT5A, EPHB4, HIRA, AQP3, FDXR, NRXN3, EIF5A,
AZGP1, MKI67, EIF1AY, CHGB, COL9A3, DHDDS, PIAS1, SCAMP4, TECR, ABHD17A, ANG, FAM169A, FZD2

Gene list: SB-228357
